Gene set: Rapamycin_NCI-H2347
Species: Homo sapiens
Database: Harmonizome dataset Tahoe Therapeutics Tahoe 100M Perturbation Atlas
Description: Rapamycin perturbation in NCI-H2347 cell line (Tahoe Therapeutics)
Set type: drug perturbation
Association: gene-drug perturbation associations by differential expression of gene following drug perturbation
Measurement: gene expression by RNA-seq

Increased expression (100):
FTH1, VEGFA, IGFBP3, PLEC, GRB10, TSC22D2, FN1, FNDC3B, MYH9, EEF2, EEF1A1, HSP90AA1, MSN, NDRG1, FAM13A, HSP90AB1, PPARD, LAMB3, DSPP, NAV2, PPP1R15A, DTNA, FHIP1A, RPS6, EIF3H,
HSPA8, MICAL3, PABPC1, CCNL1, RNF145, DYRK1A, ABTB2, KMT2E, HSP90B1, DUSP10, COPA, SLC2A1, RAB7A, GFPT1, HNRNPU, ANKRD11, RPL3, KDM6A, SEMA3B, SAMD4A, SPTBN1, HSPA9, RPL29, SLC2A3, HNRNPDL,
SEC23A, EEF1G, FOSL1, MAP4K4, IRF6, HOOK2, EIF4B, MSI2, EZR, FLNA, HYOU1, MGAT5, MEF2A, RNASE3, UBA6, AHDC1, PDLIM5, ITCH, AKAP13, MYO10, PTK2, ST14, ARIH1, MKRN1, TPM3,
EIF3A, RPL13A, HSPD1, P4HB, RBM39, MAP1B, FLNC, AFF4, HELZ, SF3B1, PPP1R13B, KDM2A, ATP11B, MEF2D, JUP, MLLT10, MATR3, SRPK2, RPS20, UPP1, HNRNPA1, RBPJ, BAZ2A, ABL2, KHDRBS3

Decreased expression (100):
- GAPDH (glyceraldehyde-3-phosphate dehydrogenase)
- UBC (ubiquitin C)
- TMSB10 (thymosin beta 10)
- HSPA5 (heat shock protein family A (Hsp70) member 5)
- ITGA2 (integrin subunit alpha 2)
- S100A6 (S100 calcium binding protein A6)
- ASPH (aspartate beta-hydroxylase)
- PTMA (prothymosin alpha)
- TPT1 (tumor protein, translationally-controlled 1)
- ENO1 (enolase 1)
- ATP1B1 (ATPase Na+/K+ transporting subunit beta 1)
- IFI6 (interferon alpha inducible protein 6)
- ACTG1 (actin gamma 1)
- TM4SF1 (transmembrane 4 L six family member 1)
- IFI27 (interferon alpha inducible protein 27)
- RPS27A (ribosomal protein S27a)
- ALCAM (activated leukocyte cell adhesion molecule)
- PARP14 (poly(ADP-ribose) polymerase family member 14)
- LMO7 (LIM domain 7)
- ARL6IP1 (ARL6 interacting reticulophagy regulator 1)
- IFI16 (interferon gamma inducible protein 16)
- AHNAK (AHNAK nucleoprotein)
- EPCAM (epithelial cell adhesion molecule)
- DCBLD2 (discoidin, CUB and LCCL domain containing 2)
- TOP2A (DNA topoisomerase II alpha)
- S100A10 (S100 calcium binding protein A10)
- MT2A (metallothionein 2A)
- HIF1A (hypoxia inducible factor 1 subunit alpha)
- CALM2 (calmodulin 2)
- ZFP36L1 (ZFP36 like 1 zinc finger CCCH-type)
- RPL34 (ribosomal protein L34)
- NUCKS1 (nuclear casein kinase and cyclin dependent kinase substrate 1)
- SDC4 (syndecan 4)
- WSB1 (WD repeat and SOCS box containing 1)
- SOX4 (SRY-box transcription factor 4)
- HMGB2 (high mobility group box 2)
- CD2AP (CD2 associated protein)
- SERPINB1 (serpin family B member 1)
- TMSB4X (thymosin beta 4 X-linked)
- LPP (LIM domain containing preferred translocation partner in lipoma)
- VCL (vinculin)
- TMEM263 (transmembrane protein 263)
- MYL12A (myosin light chain 12A)
- CALM1 (calmodulin 1)
- RPS3 (ribosomal protein S3)
- NAP1L1 (nucleosome assembly protein 1 like 1)
- CCNI (cyclin I)
- FTL (ferritin light chain)
- TXNIP (thioredoxin interacting protein)
- BZW1 (basic leucine zipper and W2 domains 1)
- IFITM3 (interferon induced transmembrane protein 3)
- RPL23 (ribosomal protein L23)
- IFIH1 (interferon induced with helicase C domain 1)
- RPS24 (ribosomal protein S24)
- RPL9 (ribosomal protein L9)
- TACSTD2 (tumor associated calcium signal transducer 2)
- RACK1 (receptor for activated C kinase 1)
- DSCAM (DS cell adhesion molecule)
- CTNNA1 (catenin alpha 1)
- CCND1 (cyclin D1)
- RAD21 (RAD21 cohesin complex component)
- NPM1 (nucleophosmin 1)
- HLA-B (major histocompatibility complex, class I, B)
- RPS8 (ribosomal protein S8)
- SP100 (SP100 nuclear body protein)
- ETV6 (ETS variant transcription factor 6)
- LOC112694756 (uncharaterized LOC112694756)
- SQSTM1 (sequestosome 1)
- OSMR (oncostatin M receptor)
- NPEPPS (aminopeptidase puromycin sensitive)
- ARHGAP5 (Rho GTPase activating protein 5)
- SLC5A3 (solute carrier family 5 member 3)
- CD9 (CD9 molecule)
- PLSCR1 (phospholipid scramblase 1)
- CALU (calumenin)
- KRT7 (keratin 7)
- LDHA (lactate dehydrogenase A)
- MX2 (MX dynamin like GTPase 2)
- DUSP6 (dual specificity phosphatase 6)
- HLA-E (major histocompatibility complex, class I, E)
- EXT1 (exostosin glycosyltransferase 1)
- TBL1XR1 (TBL1X/Y related 1)
- IFITM1 (interferon induced transmembrane protein 1)
- NPC2 (NPC intracellular cholesterol transporter 2)
- ITGB1 (integrin subunit beta 1)
- STAT1 (signal transducer and activator of transcription 1)
- IFIT3 (interferon induced protein with tetratricopeptide repeats 3)
- PLOD2 (procollagen-lysine,2-oxoglutarate 5-dioxygenase 2)
- SLC25A36 (solute carrier family 25 member 36)
- KDM3A (lysine demethylase 3A)
- KLF6 (KLF transcription factor 6)
- PDIA4 (protein disulfide isomerase family A member 4)
- SACK1A (scaffolding CK1 anchoring protein A)
- CD63 (CD63 molecule)
- MX1 (MX dynamin like GTPase 1)
- COXFA4L3 (cytochrome c oxidase associated subunit FA4L3)
- ISG15 (ISG15 ubiquitin like modifier)
- RPL32 (ribosomal protein L32)
- TPI1 (triosephosphate isomerase 1)
- MARCKS (myristoylated alanine rich protein kinase C substrate)
